LJP005 SKBR3 24H-PD-184352-10
Homo sapiens, Enrichr library LINCS L1000 Chem Pert

Set type: genes differentially expressed after treatment with a drug or compound
Resource: https://clue.io/

Up-regulated or higher (22):
- AGR2 (anterior gradient 2, protein disulphide isomerase family member)
- AOX1 (aldehyde oxidase 1)
- CHGB (chromogranin B)
- CHI3L1 (chitinase 3 like 1)
- CLIC4 (CLIC family member 4)
- CLIC5 (CLIC family member 5)
- CPB1 (carboxypeptidase B1)
- CXCL14 (C-X-C motif chemokine ligand 14)
- DDIT4 (DNA damage inducible transcript 4)
- FHL1 (four and a half LIM domains 1)
- GSTM1 (glutathione S-transferase mu 1)
- GSTM2 (glutathione S-transferase mu 2)
- HMOX1 (heme oxygenase 1)
- HYOU1 (hypoxia up-regulated 1)
- MFAP5 (microfibril associated protein 5)
- MYO1B (myosin IB)
- NEFH (neurofilament heavy chain)
- PHGDH (phosphoglycerate dehydrogenase)
- RBKS (ribokinase)
- SLC5A6 (solute carrier family 5 member 6)
- TCTA (T cell leukemia translocation altered)
- TSPAN13 (tetraspanin 13)

Down-regulated or lower (30):
- ANXA10 (annexin A10)
- CALM1 (calmodulin 1)
- CCND2 (cyclin D2)
- CXCL8 (C-X-C motif chemokine ligand 8)
- DHRS2 (dehydrogenase/reductase 2)
- DLK1 (delta like non-canonical Notch ligand 1)
- DUSP4 (dual specificity phosphatase 4)
- EGR1 (early growth response 1)
- ENC1 (ectodermal-neural cortex 1)
- ETV1 (ETS variant transcription factor 1)
- FOS (Fos proto-oncogene, AP-1 transcription factor subunit)
- GLG1 (golgi glycoprotein 1)
- HLA-DQA1 (major histocompatibility complex, class II, DQ alpha 1)
- IER3 (immediate early response 3)
- IGHD (immunoglobulin heavy constant delta)
- IGKV1-5 (immunoglobulin kappa variable 1-5)
- IGL (immunoglobulin lambda locus)
- JADE2 (jade family PHD finger 2)
- KIF20A (kinesin family member 20A)
- LYN (LYN proto-oncogene, Src family tyrosine kinase)
- MAFF (MAF bZIP transcription factor F)
- MMP9 (matrix metallopeptidase 9)
- NDN (necdin, MAGE family member)
- NREP (neuronal regeneration related protein)
- NT5E (5'-nucleotidase ecto)
- RAP1GAP (RAP1 GTPase activating protein)
- S100A12 (S100 calcium binding protein A12)
- S100A9 (S100 calcium binding protein A9)
- TFPI (tissue factor pathway inhibitor)
- TLR4 (toll like receptor 4)
